Organism: Homo sapiens
Source: Enrichr library LINCS L1000 Chem Pert
Set type: genes differentially expressed after treatment with a drug or compound
Resource: https://clue.io/

Up-regulated or higher (59):
AARS1, ABL1, ADM, AIM2, AKR1B10, AKR1C1, AKR1C2, AKR1C3, ALDH1A1, ALDH3A1, ARHGEF2, ASNS, ATF4, ATP6V1D, BASP1, CBR3, CBS, CELF2, CHGB, DDIT4, DDX17, DDX3Y, DEPP1, DST, EIF1AY,
EIF4EBP1, EPB41L3, ERBB3, GCLC, GCNT3, HLA-DQA1, IGFBP1, IGKC, IL1RN, KDM5D, MCTP1, MTHFD2, MUC5B, MYO10, NQO1, NUPR1, PCK2, PDGFA, PGD, PHGDH, PLEKHM1, PRKCH, RGS1, RHCG, SELENOP,
SLC1A4, SLC7A1, SLC7A11, SRC, TARS1, TNFSF10, TNFSF4, TSC22D3, YARS1

Down-regulated or lower (49):
ADI1 AOC1 CADM1 CASP6 CD24 CDC6 CKS2 CLC CLU COMP CYP1B1 DSP EFEMP1 FASN FDFT1 FGFR2 HLA-DQA1 HLA-DQB1 HSPA1A ID3 IPO13 KRT19 MATN2 MEIS2 MICB
MLLT11 MS4A3 NAT1 OLFM4 PBK PCP4 POSTN PRDX2 RAB31 RFNG S100A4 SCUBE2 SEMA3C SFRP4 SOX9 SRSF6 TFPI2 TIMP3 TPSAB1 TPSB2 TUBA1A UGCG VTCN1 XIST

Gene set: LJP006 HEPG2 24H-HG-6-64-01-0.37
